Amsacrine_NCI-H2122
Homo sapiens, Harmonizome dataset Tahoe Therapeutics Tahoe 100M Perturbation Atlas

Amsacrine perturbation in NCI-H2122 cell line (Tahoe Therapeutics)

Set type: drug perturbation
Association: gene-drug perturbation associations by differential expression of gene following drug perturbation
Measurement: gene expression by RNA-seq

Increased expression (100):
PDE4D, NDRG1, KMT2E, NAV2, ELL2, RPS12, PDE10A, EEF2, EGFR, KRT17, P4HA1, PM20D1, HSP90B1, SLC7A2, COL5A2, ERRFI1, NALF1, ANO6, AP3B1, RBFOX2, GBE1, SMAD3, ATP2C2, TANC2, TSC22D2,
SMOC1, SQSTM1, DCBLD2, SLTM, FMNL2, FNBP4, GPCPD1, DNAJC3, NKD1, JAK1, MTUS1, RPS6, PHF21A, TNFAIP8, BACE2, ZFAND3, ROBO2, ESYT2, LOC112694756, PAPOLA, COL8A1, GMDS, KRT18, ARHGAP26, PSD3,
PEAK1, MSI2, ATP13A3, PCCA, SKP1, DYRK1A, RERE, SSBP2, HOOK2, MAP4K5, MYCBP2, EGLN3, VGF, RBM5, PDLIM5, CANX, HERC4, TOP1, MAN1A1, RALGAPA1, SPPL2A, MYO10, PTPRM, ABL2, CD55,
PITPNB, LAMA4, PSMD14, GFPT1, PTK2, MMAB, WDR26, ARHGEF12, BCL2L11, LRP12, NR4A1, PACSIN2, KDM6A, MINDY2, SEPTIN9, CMIP, ARB2A, PTPN9, RND3, TPD52, GPHN, PDIA5, PIP5K1A, NCKAP1, P4HB

Decreased expression (100):
GAPDH, ITGA2, CEACAM6, YWHAZ, MYO1E, TM4SF1, PHLDB2, S100A10, S100A9, TMCC3, PTPN12, POTEF, TMSB10, VCAN, ANTXR2, B2M, RBM47, VCL, LMO7, ERO1A, SMYD3, ZNF217, OSMR, PTMA, CEACAM5,
MACC1, TXNIP, GLIS3, KATNBL1, CP, PATJ, ERBIN, ATP1B1, BRIP1, ITGB1, SLC38A1, GRAMD2B, PRSS23, CEMIP, F3, ATOSA, EXT1, LPP, FNDC3B, SLC6A14, ANXA2, HLA-A, SEC31A, NPEPPS, RICTOR,
LRRFIP1, PHLDA1, RNF213, TXNRD1, SMURF1, GCC2, FMN1, BPTF, TMEM87A, BAZ1A, INHBA, SLC25A37, PNRC1, EIF1, ZFAND6, IFI16, SERPINB1, LOC102724023, NT5C2, MNAT1, SERPINE2, NFAT5, CLDN4, GRAMD1B, CD2AP,
F11R, SERPINE1, NCOA2, RAB22A, SERINC1, ANXA11, S100A11, H3-3B, ANK3, HLA-B, NIPBL, VIM, CCNI, CSGALNACT1, PLOD2, ADNP, POU2F1, UBE2H, MYO5C, PARD3, ZMYND8, RPL35A, MAST4, SOX4, ZBTB20
